GSE142588 2 V 1 CINOBUFAGIN HUMAN
Homo sapiens, Enrichr library RummaGEO DrugPerturbations 2025

Study: GSE142588
Set type: genes differentially expressed after treatment with a drug or compound
Resource: https://rummageo.com/

Up-regulated or higher (1847):
A2M, AAGAB, ABCA5, ABCB1, ABCB11, ABCC4, ABCE1, ABCF2, ABHD4, ABT1, ACAP2, ACBD5, ACOT2, ACOT9, ACSF2, ACSL3, ACTG1, ACTL6A, ACTN1, ACVR1B, ADAM17, ADAM33, ADAM9, ADAMTS10, ADAMTSL4,
ADCY6, ADCY9, ADGRG2, ADIPOR1, ADIPOR2, ADPGK, AEN, AFAP1, AFG2B, AFTPH, AGFG2, AGO2, AHI1, AHRR, AK6, AK8, AKAP10, AKR1B1, ALDH1A3, ALG14, ALG3, ALG8, ALKBH1, ALPK2, ALPP,
AMFR, AMOTL1, AMOTL2, ANGPT1, ANKH, ANKRD11, ANKRD13C, ANKRD17, ANKRD52, ANXA3, ANXA5, ANXA8L1, AOX1, AP3M1, APBB1IP, API5, APLP2, APP, AQP3, ARGLU1, ARHGAP10, ARHGAP20, ARHGAP21, ARHGAP32, ARHGAP35,
ARHGAP5, ARHGDIA, ARHGEF17, ARID2, ARIH1, ARL13B, ARL16, ARL4C, ARL4D, ARL8A, ARL8B, ARPC5, ARPC5L, ARPP19, ASAP1, ASB1, ASB6, ASF1B, ASH1L, ASIC3, ASPM, ASXL2, ATAD1, ATAD2B, ATAD3A,
ATAD3B, ATAD5, ATF3, ATF6, ATG12, ATG14, ATG16L1, ATL2, ATL3, ATP13A3, ATP1A4, ATP1B1, ATP1B3, ATP2A2, ATP2B1, ATP5MG, ATP5MJ, ATP6AP1, ATP6V0A1, ATP6V0B, ATP6V0C, ATP6V0D1, ATP6V0E1, ATP6V1A, ATP6V1C1,
ATP6V1E1, ATP6V1H, ATP8B1, ATXN1L, ATXN2L, ATXN7, AUNIP, AURKB, AVL9, B2M, B4GALT1, B4GALT3, BACE2, BAIAP2, BAIAP2L1, BANP, BAZ1A, BCAM, BCAR3, BCL2L2-PABPN1, BET1, BEX2, BFAR, BHLHE40, BICC1,
BICDL1, BLCAP, BLTP2, BLTP3A, BMPR1B, BNC2, BOD1, BOK, BORCS7, BRD1, BRIX1, BRMS1L, BRPF3, BRWD1, BSG, BTAF1, BTBD3, BTF3L4, BTG3, BTN2A1, BUB3, BUD31, BZW1, C10orf88, C11orf58,
C12orf57, C19orf53, C1GALT1, C1GALT1C1, C1orf52, C1orf56, C1QTNF1, C1QTNF2, C1R, C1S, C2CD3, C2orf69, C4BPB, C6orf132, CA5B, CABLES1, CABLES2, CACTIN, CACUL1, CALR, CALU, CAMK2N1, CAMK2N2, CAMTA1, CANT1,
CAPN15, CARHSP1, CARS2, CASC3, CASD1, CASP8AP2, CAV1, CAV2, CBFB, CBL, CBLL1, CBX1, CBX8, CC2D2A, CCDC117, CCDC43, CCDC47, CCDC50, CCDC85C, CCDC86, CCL20, CCL5, CCN3, CCN5, CCND3,
CCNE2, CCNK, CCNL2, CCNT1, CCP110, CCT8, CD151, CD164, CD24, CD320, CD59, CD9, CD99, CDC25A, CDC42BPA, CDC42EP1, CDC50A, CDCA3, CDCA5, CDCA8, CDH15, CDIP1, CDK1, CDK11A, CDK16,
CDK2, CDK2AP1, CDK4, CDKAL1, CDKN2B, CDR2, CDV3, CDYL, CEACAM19, CEBPZ, CEMIP2, CEMP1, CENPN, CENPT, CEP152, CEP170B, CEP19, CEP20, CEP43, CFAP119, CGAS, CHCHD3, CHD1, CHD3, CHKA,
CHMP1A, CHMP1B, CHUK, CIAO3, CIMIP2A, CITED2, CKS1B, CLDN9, CLEC16A, CLIC4, CLIP4, CLK3, CLMN, CLN3, CLN5, CLN6, CLPTM1, CLPTM1L, CLSPN, CLSTN1, CLTA, CLTB, CLUH, CMC2, CMPK1,
CNIH1, CNNM1, CNNM2, CNOT1, CNOT8, CNST, CNTNAP3, COASY, COBL, COBLL1, COL12A1, COLGALT1, COLGALT2, COMMD3-BMI1, COMT, COPRS, COPS3, COPS7B, COPS8, COPS9, COX19, CP, CPSF7, CREBL2, CRK,
CRKL, CRLF1, CRLF3, CRNKL1, CRTC2, CRY1, CSAG1, CSF2RA, CSNK1A1, CSNK1D, CSNK1G1, CTAG2, CTDNEP1, CTDP1, CTDSPL2, CTIF, CTPS1, CTSA, CTTNBP2, CTU2, CTXN1, CUTA, CWF19L2, CXADR, CXCL16,
CXCR4, CXXC1, CYB5D1, CYB5R1, CYBRD1, CYCS, CYSTM1, CYTH3, DAAM1, DAB2, DAD1, DAZAP1, DAZAP2, DCAF15, DCPH1, DCTN5, DCTPP1, DCUN1D5, DDAH1, DDRGK1, DDX10, DDX17, DDX18, DDX19A, DDX24,
DDX52, DDX55, DDX56, DDX6, DEGS1, DEK, DERL1, DERL2, DGCR2, DHTKD1, DHX34, DHX37, DHX8, DIAPH3, DIO3, DIS3L, DLG1, DLST, DMPK, DMWD, DNAJB11, DNAJB6, DNAJB9, DNAJC5, DNAJC6,
DNAJC8, DNPEP, DNTTIP2, DOCK4, DOCK8, DOHH, DOLPP1, DOT1L, DPEP2, DPEP3, DPH2, DPM1, DPP9, DRAM1, DRC5, DSCAM, DSEL, DTYMK, DUSP16, DUSP3, DUSP8, DVL3, DYM, DYNC1LI2, DYNLRB1,
E2F3, E2F7, E2F8, EBNA1BP2, ECE1, ECHDC1, ECT2, EDC3, EDC4, EEF1E1, EFR3B, EFTUD2, EGFL7, EGFR, EHD2, EHF, EIF1, EIF1B, EIF2AK3, EIF2B2, EIF2S1, EIF3J, EIF4A2, EIF4A3, EIF4E2,
EIF4EBP2, EIF5AL1, ELAC2, ELAVL1, ELF2, ELOC, EMC1, EMC3, EMC8, EMG1, EMP2, EMSY, ENAH, ENDOV, ENO1, ENY2, EPAS1, EPB41L4A, EPB41L5, EPG5, EPHX1, EPS8L2, ERAL1, ERC1, ERH,
ERN1, ERP29, ERVK3-1, ESRP1, ESRP2, ESRRG, ESYT1, ETS1, ETS2, EVA1C, EXO1, EXOSC10, EXT1, F11R, FAF2, FAHD1, FAM107B, FAM110C, FAM111B, FAM120A, FAM168B, FAM24B, FAM53C, FANCA, FANCC,
FASTKD5, FAT1, FBLN1, FBLN5, FBLN7, FBXL18, FBXL3, FBXO33, FBXO44, FBXO7, FBXW11, FERMT2, FGFR1OP2, FHIP2A, FHL2, FITM1, FKRP, FMC1-LUC7L2, FN3KRP, FNBP1L, FNDC3B, FOSL2, FOXK1, FOXM1, FOXP1,
FRAS1, FRAT2, FRY, FSTL1, FSTL3, FUBP3, FUCA2, FUNDC2, FXR1, FZD6, G3BP1, G3BP2, GAB2, GABARAP, GABARAPL1, GABARAPL2, GAD1, GADD45A, GALNT6, GAPVD1, GARS1, GATAD2A, GATAD2B, GATC, GBA1,
GBA2, GDF15, GET3, GFM1, GGA2, GGH, GGNBP2, GIGYF1, GIGYF2, GINS1, GINS2, GIPC1, GIPC3, GJB2, GJD3, GLG1, GLIS2, GLRX3, GLS2, GMEB1, GMEB2, GMPS, GNA11, GNB1, GNG11,
GNG12, GNG5, GNL2, GNL3L, GNPDA1, GNPTAB, GNPTG, GNS, GOLGA7, GP1BB, GPATCH4, GPATCH8, GPER1, GPN2, GPR152, GPS2, GREB1L, GRHL1, GRN, GRPEL1, GRPEL2, GRPR, GSE1, GSK3A, GSPT1,
GTF2A2, GTF2I, GTF3C1, GTF3C4, GTPBP4, GTSE1, H1-10, H1-2, H2AJ, H2AX, H2AZ1, H2AZ2, H2BC12, H2BC12L, H2BC4, H2BC5, H3-3B, H3C7, H4C15, HACD1, HACD2, HACD3, HADHA, HAUS2, HAUS3,
HBS1L, HCCS, HCN4, HDLBP, HERC1, HERPUD1, HES6, HEXB, HEY2, HIF1A, HIGD2A, HINFP, HINT3, HIVEP1, HIVEP2, HJURP, HLA-A, HLA-B, HLA-C, HLA-E, HMGXB3, HNRNPAB, HNRNPH1, HNRNPM, HOXA10,
HOXA11, HOXB2, HP1BP3, HSBP1L1, HSPA14, HSPG2, HTR1D, HTRA2, HUNK, HYOU1, IARS1, ICAM1, ICMT, IER3IP1, IFI30, IFI6, IFIT1, IFIT2, IFNGR1, IFNGR2, IGF2BP2, IGFBP7, IGFL1, IL18, IL1RAP,
IL27RA, IL6, IL6R, IL6ST, ILKAP, ILRUN, INAFM1, INF2, ING5, INHA, IPMK, IPO9, IPPK, IRF1, IRGQ, IRS2, ISG15, ITFG2, ITGB1, ITGB5, ITGB8, ITPA, ITPK1, JADE1, JAZF1,
JMJD6, JOSD1, JPH1, JPT2, KAT7, KBTBD2, KBTBD6, KCNH4, KCNH8, KCNK1, KCNK15, KCTD1, KDELR2, KDM2A, KDM5C, KDM6B, KDSR, KEAP1, KIAA0232, KIDINS220, KIF1C, KIF20B, KIF22, KIF23, KIF24,
KIF5B, KIFC1, KITLG, KLF13, KLF15, KLF4, KLHDC3, KLHL11, KLHL15, KLHL24, KLHL28, KLHL29, KMT2A, KPNA4, KPNA6, KREMEN1, KRT18, KRT4, KTN1, LACTB2, LAMP1, LAMP3, LANCL1, LAPTM4A, LAPTM4B,
LARP4, LARP4B, LASP1, LCN2, LCOR, LDHA, LDLRAD3, LENG8, LEPROT, LHFPL2, LIFR, LIMCH1, LMBRD1, LMF2, LMLN, LMNB2, LMTK2, LOC102724428, LONP1, LPIN1, LPP, LRATD2, LRCH3, LRP12, LRP6,
LRRC58, LSG1, LSM1, LSM14A, LSR, LTN1, LY6E, LY6G5B, LY6K, LYG1, LYPLA2, LYRM4, LYSET, LZTFL1, LZTS3, M6PR, MAFB, MAFK, MAGEA12, MAGEA2B, MAGT1, MAL2, MALSU1, MALT1, MAML1,
MAN1A1, MANBAL, MAOB, MAP1LC3B, MAP2K1, MAP2K2, MAP2K3, MAP2K7, MAP3K13, MAP3K14, MAP3K8, MAP3K9, MAP4K5, MAPK1, MAPK14, MAPK1IP1L, MAPK4, MAPK8IP2, MAPRE2, MARCHF5, MARCHF6, MARCKSL1, MARS1, MARS2, MASTL,
MATN2, MAU2, MBD1, MBD4, MBNL1, MBNL2, MBNL3, MCAT, MCCC1, MCFD2, MCM3, MCM7, MCM8, MCMBP, MCOLN1, MCUR1, MDH2, MDM2, MDN1, MED10, MED15, MED21, MED24, MED27, MED28,
MED6, MED9, MEF2A, MELTF, MEMO1, METTL16, METTL17, MEX3B, MFN1, MFN2, MFSD1, MFSD12, MGLL, MGST1, MICA, MICAL3, MICB, MICOS10, MICU1, MIEN1, MIER3, MIMS1, MINK1, MINPP1, MKI67,
MKLN1, MLXIPL, MMGT1, MMP12, MMP14, MMP24, MMP28, MNT, MOGAT1, MORC3, MPDU1, MPP3, MPP7, MPRIP, MRC2, MRFAP1, MRGPRE, MRM3, MRPL13, MRPL32, MRPL33, MRPL36, MRPL40, MRPL47, MRPL48,
MRPL50, MRPL52, MRPS30, MRTFB, MSL1, MSL2, MTA2, MTCH1, MTDH, MTFP1, MTG2, MTHFD1, MTHFD2, MTO1, MTSS2, MTUS1, MUL1, MYBL2, MYCL, MYH10, MYH9, MYL11, MYL12B, MYL6, MYLK,
MYO1B, MYO1E, MYO9A, MYPN, MYT1, NAA15, NAA38, NACC2, NANP, NANS, NAPG, NAPSA, NARS1, NAT8, NCAPD3, NCAPG, NCAPG2, NCAPH2, NCBP1, NCBP2, NCK1, NCLN, NCOA3, NCOA6, NCOA7,
NCR3LG1, NDC80, NDEL1, NDRG1, NDST1, NDUFA10, NDUFA6, NDUFAB1, NDUFC2, NECAP1, NECTIN2, NEDD8, NEFH, NEK6, NEMP1, NEURL1, NEXN, NFE2L2, NFIB, NFIL3, NFKBIA, NFRKB, NFX1, NFYB, NFYC,
NGDN, NGEF, NINJ1, NINJ2, NIP7, NIPA1, NKD2, NKRF, NKX1-2, NLK, NMT1, NMT2, NNMT, NOAZFP, NOC3L, NOG, NOL6, NOLC1, NOP10, NOP56, NPAS2, NPAT, NPC1, NPEPPS, NPM1,
NPPB, NPPC, NPR2, NPTN, NPTX1, NQO1, NR2C2AP, NR2F1, NR4A2, NRBP1, NRDE2, NRIP1, NRP1, NSUN2, NT5C2, NT5E, NTF3, NTMT1, NTN4, NUBP2, NUDC, NUDCD1, NUDT21, NUFIP2, NUMB,
NUP155, NUP50, NUP88, NUP98, NUPR1, NUSAP1, NXF1, NXN, OBSL1, OLR1, OPA3, OPN3, OPTN, ORAI1, ORC6, ORMDL1, ORMDL2, OSBPL11, OSBPL3, OSER1, OSR2, OTUB1, OTUD1, OTUD3, OTUD7A,
OTUD7B, OVOL2, OXSR1, P2RY6, P3H2, PACSIN2, PAF1, PAG1, PAIP2, PANK3, PAPPA, PAPSS2, PARD3, PARVA, PATJ, PAWR, PAXIP1, PBRM1, PCBP2, PCGF2, PCGF5, PCID2, PCMT1, PCNA, PCNT,
PDAP1, PDIA6, PDPK1, PDRG1, PDS5A, PDXP, PDZD8, PDZK1IP1, PEA15, PEDS1, PELI1, PELP1, PER2, PERP, PFDN1, PFDN2, PGAM4, PGAM5, PGAP2, PGRMC2, PHAF1, PHF1, PHF24, PHF3, PHF5A,
PHF8, PHIP, PHKG2, PHLDB2, PHLPP2, PHRF1, PHTF2, PI3, PI4K2A, PIAS4, PIGA, PIGU, PIGW, PIK3C2B, PILRA, PIM3, PINK1, PIP4K2C, PIP5K1B, PITPNB, PKMYT1, PKN2, PLA2G15, PLA2G4C, PLAGL1,
PLCB4, PLEKHB2, PLEKHH3, PLEKHM2, PLK2, PLK4, PLP2, PLPPR2, PLRG1, PLSCR4, PM20D1, PMAIP1, PMEPA1, PMM2, PMPCB, PNKD, PNN, PNO1, PNPLA2, PNRC1, POLDIP3, POLE, POLE3, POLE4, POLR1D,
POLR1G, POLR2E, POLR2H, POLR2K, POLR2L, POMK, PPAN-P2RY11, PPIC, PPIF, PPL, PPM1A, PPM1G, PPM1H, PPM1L, PPP1CB, PPP1R12B, PPP1R15B, PPP1R18, PPP1R3C, PPP2R2D, PPP2R5E, PPP4R3A, PPP6R3, PPTC7, PPWD1,
PPY, PQBP1, PRC1, PRCC, PRDX5, PRG2, PRICKLE1, PRKCA, PRKCSH, PRMT2IP, PRNP, PROSER2, PRP4K, PRPF18, PRPF19, PRPF3, PRPF39, PRPF40A, PRRG4, PSEN1, PSENEN, PSG3, PSG7, PSMD11, PSMD12,
PSMD9, PSMF1, PSMG1, PSMG2, PSORS1C1, PTBP3, PTCD3, PTDSS2, PTEN, PTGER3, PTGR1, PTMA, PTP4A1, PTPN14, PTPRK, PTPRQ, PTS, PTTG1IP, PUM2, PUM3, PURB, PXDN, PXMP2, PZP, QKI,
QPRT, QTRT2, RAB10, RAB17, RAB18, RAB20, RAB21, RAB29, RAB2A, RAB2B, RAB32, RAB33B, RAB35, RAB3IL1, RAB42, RAB5C, RAB5IF, RAB7A, RAB8A, RABGAP1, RAD18, RAD21, RAD23B, RAET1E, RAET1G,
RAMAC, RANBP1, RANBP3, RANBP9, RANGRF, RARRES2, RASA2, RASAL2, RASL11A, RASSF1, RASSF7, RB1, RBBP5, RBBP7, RBBP8, RBBP8NL, RBL1, RBM15, RBM17, RBM22, RBM25, RBM48, RBPMS2, RC3H1, RCC1,
RCOR1, RDX, REPIN1, REXO1, REXO2, RHBDD2, RHBDL3, RHOG, RHPN2, RIC1, RIC8A, RIMOC1, RIN2, RIPK4, RLF, RMC1, RMI1, RMND1, RMND5A, RNASE7, RNASEH1, RNASEK, RNF126, RNF144B, RNF149,
RNF168, RNF182, RNF185, RNF19A, RNF24, RNF44, ROCK2, RORA, RPF2, RPL22L1, RPL35A, RPN1, RPP25, RPP30, RPRD2, RPS6KA5, RPS6KB1, RPTOR, RPUSD4, RRAGD, RREB1, RRN3, RRP12, RRP7A, RRS1,
RSAD2, RSL1D1, RSL24D1, RTN3, RTN4RL2, RUFY1, RUNDC1, RUNDC3B, RXFP1, S100A10, S100P, SACK1G, SAE1, SAMD4A, SAMD8, SAP30, SAR1B, SART3, SAV1, SBDS, SBNO1, SBNO2, SC5D, SCAF4, SCAMP2,
SCAMP3, SCD, SCML2, SCN8A, SDC4, SDF2, SDF4, SDHAF1, SDHD, SEC14L2, SEC16A, SEC22B, SEC23IP, SEC61A1, SEC61B, SECTM1, SEH1L, SELENOO, SEMA7A, SENP3, SENP5, SEPHS1, SERBP1, SERINC1, SERPINB5,
SERTAD4, SETBP1, SETD1A, SETD1B, SETD2, SETD3, SF3B6, SFI1, SFXN1, SGK1, SGMS1, SGO1, SGPP1, SGTA, SH3BP4, SH3GL1, SHCBP1, SHISAL1, SHLD2, SHMT1, SIGMAR1, SIK2, SIK3, SIN3A, SINHCAF,
SIRT1, SIVA1, SIX4, SKA1, SLC16A1, SLC19A2, SLC1A3, SLC20A1, SLC22A5, SLC25A11, SLC25A17, SLC25A21, SLC25A28, SLC25A29, SLC25A3, SLC25A32, SLC25A33, SLC25A36, SLC25A38, SLC25A44, SLC31A2, SLC35A2, SLC35B2, SLC35D1, SLC36A1,
SLC38A1, SLC38A12, SLC38A2, SLC38A7, SLC39A1, SLC39A14, SLC39A7, SLC3A2, SLC43A3, SLC46A1, SLC4A1AP, SLC66A1, SLC66A2, SLC6A6, SLC6A9, SLC71A2, SLC7A1, SLC7A6, SLC7A6OS, SLC8B1, SLPI, SLTM, SMC1A, SMC4, SMC5,
SMCHD1, SMG5, SMG7, SMG8, SMIM10L1, SMIM13, SMIM44, SMN2, SMOX, SMPD4, SMU1, SND1, SNN, SNRNP70, SNRPB, SNRPD2, SNRPD3, SNTB2, SNU13, SNW1, SNX24, SNX8, SOAT1, SOCS4, SOD2,
SORCS2, SOS2, SOX15, SOX6, SPAG1, SPAG5, SPAG7, SPAG9, SPECC1L, SPG7, SPINT1, SPIRE1, SPNS1, SPOPL, SPPL2A, SPRED3, SPRING1, SPRTN, SPTBN1, SREBF2, SRF, SRFBP1, SRGAP2, SRI, SRPRA,
SRPRB, SRSF4, SS18, SSC4D, SSH2, SSR3, SSRP1, SSU72, SSX2IP, ST3GAL1, ST3GAL4, STAU1, STAU2, STEEP1, STK24, STK35, STK38, STOM, STRN4, STX5, STXBP6, SUCLA2, SUGP2, SUN2, SUPT5H,
SUPT6H, SUPT7L, SUPV3L1, SURF4, SURF6, SUSD2, SUSD6, SUV39H1, SUZ12, SVEP1, SVIL, SWAP70, SYDE1, SYDE2, SYNGR1, SYNGR2, SYNJ1, SYPL1, SYPL2, SZRD1, TACC2, TAF2, TAF3, TAF6L, TAF7,
TAF8, TAF9, TANC1, TANK, TAOK1, TARS1, TAX1BP1, TBC1D2, TBC1D20, TBC1D22B, TBC1D3D, TBC1D3G, TBC1D9, TC2N, TCAF1, TCEAL6, TCEAL9, TCF12, TCF20, TCF7L1, TCTN3, TEAD3, TECR, TELO2, TENM3,
TENT4A, TENT4B, TENT5C, TEPSIN, TESC, TET3, TEX2, TEX30, TEX54, TFAP2A, TFDP1, TFPI, TGFBR1, TGFBR3, TGIF1, TGOLN2, THAP12, THOC2, TICAM1, TIFA, TIGD6, TIMM10, TIMM22, TIMM23, TIMM29,
TIMM44, TIMM8A, TIMM8B, TIMP3, TINCR, TJP2, TK1, TLCD3A, TLE2, TLE4, TLN1, TM2D1, TM4SF1, TMBIM1, TMBIM6, TMCO1, TMED1, TMED7-TICAM2, TMED9, TMEM115, TMEM14C, TMEM178B, TMEM179B, TMEM184B, TMEM201,
TMEM222, TMEM245, TMEM248, TMEM259, TMEM41A, TMEM52B, TMEM59, TMEM70, TMEM87A, TMEM97, TMOD3, TMPRSS9, TMUB2, TMX1, TMX2, TNF, TNFAIP1, TNFRSF10B, TNKS2, TNNI3, TNPO1, TNPO2, TOLLIP, TOMM20, TOMM22,
TOMM5, TOP3A, TOR1A, TOR1B, TOX4, TP53I11, TP53INP2, TP53RK, TPBG, TPD52L1, TPI1, TPK1, TPRA1, TRAF3, TRAF4, TRAM1, TRAPPC10, TRAPPC4, TRIM29, TRIM73, TRIP12, TRMT10A, TRMT11, TRMT6, TRMT61A,
TRMU, TSC1, TSPYL2, TSSC4, TTC28, TTC33, TTC39C, TTC9, TUBA1B, TUBA1C, TUBB, TUBB4B, TUBB6, TUBD1, TUBGCP4, TUFM, TULP4, TUSC2, TWNK, TXLNA, TXLNG, TXN2, TXNDC11, TXNDC12, TXNDC5,
TXNL4A, TXNRD1, UBALD1, UBALD2, UBAP2, UBASH3B, UBE2A, UBE2D2, UBE2F, UBE2I, UBE2J2, UBE2L3, UBE2Q1, UBE2Z, UBE4B, UBIAD1, UBQLN2, UBR1, UBR5, UBXN2A, UBXN7, UCK1, UFM1, UHRF1, UMAD1,
UMPS, UNC5B, UPF1, UPF2, UQCC4, UQCR11, UQCRC1, UQCRFS1, URB2, USF2, USP12, USP2, USP21, USP22, USP3, USP32, USP36, USP39, USP48, USP49, UST, UTP15, UTP18, UTP4, UVRAG,
UXT, VCP, VEGFA, VEGFB, VGLL3, VGLL4, VKORC1, VOPP1, VPS11, VPS26C, VPS35, VSIR, VTN, WAC, WAPL, WASF1, WASF2, WBP11, WBP2, WBP4, WDFY1, WDR1, WDR19, WDR36, WDR43,
WDR45, WDR81, WHRN, WNT5A, WNT7B, WWC2, WWC3, WWTR1, XAGE2, XPO6, XRN2, YAP1, YARS1, YME1L1, YPEL5, YRDC, YTHDF1, YTHDF2, YWHAE, YWHAG, YWHAH, YY1, ZBED11, ZBTB1, ZBTB10,
ZBTB2, ZBTB38, ZBTB4, ZBTB40, ZBTB5, ZC3H11A, ZC3H12C, ZC3H14, ZC3H15, ZC3H18, ZC3H7A, ZCCHC2, ZDBF2, ZDHHC7, ZFP36L1, ZFP91, ZFTA, ZFYVE26, ZHX1, ZHX2, ZMAT3, ZMPSTE24, ZMYND19, ZNF106, ZNF148,
ZNF212, ZNF232, ZNF263, ZNF276, ZNF292, ZNF398, ZNF451, ZNF597, ZNF639, ZNF641, ZNF644, ZNF654, ZNF704, ZNF710, ZNF740, ZNF770, ZNF93, ZNRF3, ZP3, ZRANB1, ZYG11A, ZYX

Down-regulated or lower (1205):
AADAT, ABCA1, ABCA13, ABCA3, ABCA7, ABCB9, ABCC10, ABCG1, ABLIM3, ABTB1, ACACB, ACAD11, ACBD4, ACCS, ACOT11, ACP2, ACSL1, ACSS2, ACTRT3, ACY3, ADA, ADAM22, ADAMTS20, ADAP1, ADCY7,
ADGRA2, ADGRE2, ADGRG6, ADGRL2, ADPRHL1, AGPAT4, AHCYL1, AIDA, AIM2, AKR1B10, AKR1C3, AKT1, AKT3, ALDH1L2, ALKBH2, ALOX5, ALPK3, ALS2CL, ALX1, AMIGO2, AMPD3, ANK1, ANK3, ANKFN1, ANO4,
ANPEP, ANXA10, ANXA2R, ANXA7, ANXA9, AP3B1, APBB3, APPL2, AQP7B, ARAP1, ARB2A, AREG, ARHGAP1, ARHGAP25, ARHGAP29, ARHGAP40, ARHGAP42, ARHGEF11, ARHGEF16, ARHGEF19, ARHGEF2, ARHGEF33, ARHGEF39, ARL10, ARL15,
ARMCX2, ARPC2, ARPIN-AP3S2, ARTN, ASPG, ASS1, ASTN1, ATIC, ATL1, ATOSB, ATP11C, ATP23, ATP7A, ATP8A1, ATP8B2, ATP8B3, ATXN7L2, AZIN2, B3GNT3, B3GNT7, B4GALNT1, B4GALT2, B4GAT1, BAD, BAIAP2L2,
BARX1, BCAP31, BCAT2, BCL6B, BHLHA15, BIN1, BIRC7, BLACAT1, BMAL2, BOLA2-SMG1P6, BTBD10, BTN3A1, BTN3A2, BTN3A3, C11orf68, C12orf75, C14orf93, C17orf75, C19orf85, C1RL, C2CD5, C2orf68, C3orf18, CA12, CA13,
CA9, CACHD1, CACNA2D1, CADM2, CADPS2, CALM1, CAMK2D, CAPRIN2, CARD14, CARD16, CATSPER1, CAVIN2, CBR4, CCDC187, CCDC190, CCDC25, CCDC33, CCDC34, CCDC80, CCDC85B, CCDC88A, CCDC90B, CCM2, CCNB1IP1, CCNF,
CCNI2, CCPG1, CCS, CD19, CD248, CD274, CD44, CDCP1, CDH12, CDH13, CDK6, CDKN1C, CEBPA, CEP290, CEP57, CERCAM, CERS6, CES2, CFAP20DC, CFAP36, CFAP47, CFH, CGB2, CGB8, CHGA,
CHRM3, CHST10, CHST11, CLASP2, CLCN3, CLDN4, CLDND2, CLEC1B, CLIC1, CLIP2, CLMB, CLNS1A, CLSTN1, CLTCL1, CLTRN, CMC1, CNBD1, CNOT2, CNOT7, CNTRL, COA1, COG6, COL18A1, COL25A1, COL4A6,
COL5A2, COL5A3, COPB1, COPG1, CORIN, COX18, COX6B2, COX7B2, CPA4, CPM, CPNE1, CPPED1, CPT2, CPZ, CREB3L3, CREB3L4, CRYBG1, CRYBG2, CSDC2, CSF1, CSH2, CSTPP1, CT45A1, CT45A10, CT55,
CTPS2, CTR9, CTSB, CTSF, CTSS, CTTNBP2NL, CUL9, CXorf38, CYFIP1, CYP1B1, CYP2J2, CYP2R1, CYP3A5, CYP4F12, CZIB, DACH1, DARS1, DBNL, DCAF17, DCP1B, DCPS, DCST1, DDN, DDX42, DDX50,
DEDD2, DEF8, DEMA1, DENND1A, DENND3, DEPDC1B, DERL3, DES, DGKA, DGKZ, DGLUCY, DHX40, DHX58, DIAPH2, DIP2C, DIRAS1, DKK3, DMBT1, DMRTA2, DNAH17, DNAJC18, DNAJC22, DNMT3B, DNPEP, DOK4,
DPEP1, DPH1, DPH5, DPPA2, DSE, DSG2, DTX3, DYNC2H1, DYNC2LI1, DYNLT2, DZIP1, DZIP1L, E4F1, EBI3, ECD, ECI2, EDN2, EDNRA, EEF1A2, EEF2K, EFHC1, EGR4, EHBP1L1, EIF2B3, EIF2D,
EIF3F, EIF4B, EIF5, ELAPOR2, ELMO3, ELMOD3, ELOVL1, EMB, EMILIN3, EML3, EML6, ENDOD1, ENG, ENKD1, EPB41L2, EPCAM, EPDR1, EPHB2, EPHX2, EPHX4, EPRS1, EPS8L1, EPS8L3, ERLEC1, ERMAP,
ERMARD, ESYT3, EVC, EXD2, EXOC2, EXOC3, F2R, F2RL1, F2RL2, FA2H, FAAP24, FABP3, FABP5, FAM114A2, FAM117B, FAM131C, FAM162A, FAM167A, FAM171B, FAM43A, FAM50B, FANCE, FASN, FBLN2, FBXL2,
FBXL6, FBXL7, FCGRT, FCHO1, FCHSD1, FDFT1, FDXACB1, FFAR4, FGF12, FGF13, FGFR4, FIZ1, FKBP10, FLAD1, FMN1, FMNL1, FOLR2, FOXC2, FOXE1, FOXF1, FOXL1, FOXN1, FOXO4, FRK, FRMD3,
FSD1, FST, FUT4, FUT8, GABBR1, GABRA3, GABRE, GAGE12F, GAGE12H, GAL3ST1, GALP, GANC, GAS6, GATA4, GATD3, GBE1, GBP1, GCA, GCNT3, GDF11, GDPD5, GFM2, GFUS, GGT1, GJB5,
GK, GLB1L2, GLI4, GLIPR1, GLIS3, GLMN, GLYAT, GNA12, GNAI2, GNG2, GNGT2, GNPAT, GOLGA1, GOLGA8O, GOLIM4, GOLPH3L, GOPC, GPCPD1, GPR137B, GPR156, GPR162, GPR39, GPR87, GPRIN3, GPSM1,
GPT, GRAMD2B, GRIN2D, GRIP2, GRM3, GSDME, GSTCD, GSTM1, GSTO2, GSTP1, GTF3A, GUF1, HACD4, HAGHL, HARS1, HAS2, HBE1, HBG2, HDAC5, HDAC8, HDGFL3, HEMK1, HENMT1, HEXD, HGH1,
HKDC1, HLCS, HMCN2, HMGA1, HMGB1, HMGB3, HMGCR, HMGCS1, HMGN5, HMOX1, HNF4G, HNMT, HOMER1, HOXC10, HOXC11, HOXC4, HOXC6, HS6ST2, HS6ST3, HSD11B2, HSD17B4, HSD17B7, HSF4, HSPA2, HSPA8,
HSPB3, HSPD1, HSPE1, HTR2C, HTRA3, ICE2, IFT57, IGBP1, IGFBP6, IKBKE, IKZF4, IL11, IL18R1, IL1R1, IL20RB, IL31RA, IL32, IL33R, IL7, IMMT, IMPACT, IMPDH2, INA, INSYN2B, INVS,
IPO13, IQGAP2, IRAK3, IRAK4, ISL1, ITGA2, ITGA3, ITGA5, ITGA6, ITGAD, ITGB2, ITGB4, ITPKA, IVD, IWS1, JAK3, JAKMIP3, JMJD4, JPH3, KATNB1, KBTBD11, KCNH5, KCNH8, KCNJ12, KCNMB4,
KCNQ2, KCTD17, KCTD8, KHDRBS3, KIAA0319, KIAA1217, KIF13B, KIF20B, KIF4A, KIR2DL5A, KLC3, KLF12, KLF7, KLHL12, KLHL13, KLHL35, KLHL41, KMT5C, KNOP1, KREMEN2, KRIT1, KRTAP11-1, L3MBTL3, LAMA4, LAMC3,
LAP3, LARP6, LAS1L, LCN10, LEF1, LENG9, LETMD1, LGALS3BP, LHX1, LHX6, LIF, LIMS1, LIN7A, LIPE, LIX1L, LMCD1, LOX, LPAR5, LPCAT2, LRBA, LRRC20, LRRC45, LRRK2, LRSAM1, LTA4H,
LTBP1, LTBP4, LUM, LUZP2, LYPD6, M1AP, MADD, MAGEA1, MAGEA11, MAGEB2, MAGED1, MAML3, MAN1A2, MANF, MAP1LC3A, MAP3K11, MAPDA, MAPK12, MAPK15, MAPK8IP1, MAPKAPK3, MAPT, MARF1, MARK1, MAST4,
MATCAP1, MATK, MCF2L2, MCM3AP, MCRS1, MCUB, MECOM, MED12, MED20, MED25, MED7, MEIS3, MESP2, MEST, METAP1, METRN, METTL5, MFAP2, MFGE8, MIA3, MICAL1, MINDY1, MMAB, MMACHC, MMP11,
MMP12, MMP2, MOV10, MPG, MPP3, MRGPRF, MRPL11, MRPL17, MRPL18, MSL3, MSMO1, MSTO1, MT1E, MTA3, MTCH2, MTFR1L, MTIF2, MTMR11, MTMR6, MTMR9, MUC13, MUC15, MUCL3, MUS81, MUTYH,
MXD4, MXI1, MYCBP2, MYEOV, MYG1, MYLIP, MYLK3, MYO15B, MYO1G, MYRF, NAA80, NAP1L2, NAP1L4, NAP1L5, NAT14, NBPF12, NCKAP5, NCOA3, NDC1, NDNF, NDUFS2, NDUFS3, NECAB2, NEGR1, NEIL2,
NEK3, NEMF, NETO2, NFIX, NFS1, NFU1, NHERF1, NHLRC3, NHS, NIBAN1, NICN1, NIT1, NKAP, NLRP6, NME3, NMI, NMRAL1, NOA1, NOC4L, NOL12, NOP53, NOTCH3, NOXA1, NPFFR2, NR1H3,
NRIP3, NRSN2, NSMCE4A, NSMF, NUCKS1, NUDT13, NUDT22, NUF2, NUP210, NXPE3, OAF, OCRL, ODF2, ODF2L, OLFM1, ONECUT2, OR51B2, OR51B4, OR51B5, OR51B6, OR51Q1, OR52D1, OR6F1, ORAI2, OSBPL7,
OSGEPL1, OTOF, OTUB2, OTX1, P3H3, PABIR2, PACSIN3, PAGE1, PALM2AKAP2, PALMD, PAOX, PAQR8, PARN, PARP10, PARP12, PAX6, PAX8, PBX2, PBXIP1, PCCA, PCDH17, PCDH20, PCDHB12, PCDHB7, PCDHGA5,
PCLO, PCNX2, PCNX3, PCOLCE, PCOLCE2, PDCD5, PDE1A, PDE2A, PDE4A, PDE7B, PDGFD, PDZD2, PDZD4, PDZD7, PEAR1, PEX12, PEX16, PEX26, PFKM, PFN2, PGAP4, PGC, PGGHG, PHETA2, PHF14,
PHF20L1, PHKA1, PIAS3, PIEZO2, PITPNM1, PITPNM2, PJA1, PKN1, PKN3, PLA2R1, PLAG1, PLAT, PLCH1, PLCXD2, PLEC, PLEKHA2, PLEKHA3, PLEKHO1, PLEKHO2, PLIN2, PLIN4, PLXNB1, PMCH, PMM1, PMP22,
PNMA6A, PNPO, POC1B, PODXL, POF1B, POLA2, POLG2, POLR3GL, POT1, PPARG, PPIL3, PPM1M, PPP1R12C, PPP1R16A, PPP1R9A, PPP2R5B, PRDM11, PRDM5, PRDM8, PREPL, PREX1, PRIMPOL, PRKAG1, PRMT3, PROCR,
PRPF31, PRR13, PRR14, PRRT1, PRRX1, PRSS12, PSD3, PSIP1, PSME3IP1, PSRC1, PTCD2, PTGES2, PTHLH, PTK6, PTP4A2, PTPMT1, PTPN13, PTPN18, PTPRB, PTPRF, PTPRG, PTPRH, PTRH1, PYCR2, PYCR3,
PYGO1, QDPR, QNG1, QTGAL, R3HCC1, RAB26, RABEPK, RAD51D, RALB, RASGEF1A, RAVER2, RBBP9, RBCK1, RBM20, RBM45, RBM4B, RBMS3, RBMXL1, RCAN3, RCN3, REEP4, RERE, RFLNB, RFTN1, RFX3,
RFX5, RGS11, RHBDL1, RHOBTB1, RHOQ, RHPN1, RIN1, RIN3, RINL, RNF130, RNF135, RNF14, RNF141, RNF157, RNF170, RNPC3, ROBO1, RPA4, RPEL1, RPGRIP1L, RPL14, RPL27A, RPL28, RPL31, RPS18,
RPS27, RPS6KA2, RPS6KC1, RPS8, RRAS, RTCA, RTN2, RUNX3, RUVBL2, RWDD4, RYR2, S100A2, S1PR1, S1PR4, SALL4, SAMD11, SBF2, SCARA5, SCD5, SCOC, SCYL1, SDC3, SDCCAG8, SEC16B, SEC24D,
SELENOM, SEMA3A, SEMA3F, SEPTIN3, SEPTIN8, SERGEF, SERINC5, SERPINE1, SF3B2, SH2D2A, SH3BGRL, SH3BGRL2, SH3GLB1, SH3RF2, SH3RF3, SHARPIN, SHFL, SHISA3, SHKBP1, SHROOM1, SIPA1, SKIDA1, SLC12A5, SLC12A7, SLC12A9,
SLC16A5, SLC17A9, SLC18B1, SLC1A7, SLC24A1, SLC25A15, SLC25A20, SLC25A43, SLC25A45, SLC27A3, SLC29A1, SLC29A2, SLC2A12, SLC2A13, SLC30A5, SLC33A2, SLC35D2, SLC37A1, SLC37A4, SLC38A3, SLC38A5, SLC39A13, SLC45A3, SLC45A4, SLC46A3,
SLC67A1, SLC6A15, SLC6A17, SLC6A7, SLC7A11, SLC7A2, SLC9A9, SLC9B2, SLITRK4, SLITRK5, SLITRK6, SMAGP, SMARCA1, SMARCAL1, SMOC2, SMTN, SMUG1, SMURF2, SNCA, SNED1, SNRNP200, SNRPN, SNUPN, SNX14, SNX21,
SNX29, SNX7, SOCS2, SORD, SOX7, SPANXB1, SPATA6L, SPDEF, SPDYC, SPEG, SPG11, SPINK6, SPMAP2, SPOCD1, SPOCK2, SPON2, SPSB2, SPTBN2, SPTBN4, SRBD1, SRC, SRGN, SRMS, SSBP4, SSH3,
SSTR5, SSUH2, ST3GAL5, ST6GALNAC4, STAC, STAMBP, STARD3NL, STAT6, STEAP3, STIM1, STK32A, STK36, STRADA, STUB1, STXBP2, SULF2, SULT4A1, SUOX, SUPT20H, SYNGAP1, SYNM, TAF1, TAF9B, TARBP1, TASOR,
TBC1D1, TBC1D8, TBCK, TBKBP1, TBX20, TCEA2, TCEA3, TCF7L2, TCIRG1, TDRD9, TDRKH, TECPR1, TENM1, TESMIN, TEX19, TGDS, TGFA, TGFB1I1, THOC7, THRA, TIPE1, TIRAP, TLR6, TM4SF19, TM4SF4,
TMCO4, TMCO6, TMEM135, TMEM151A, TMEM154, TMEM25, TMEM260, TMEM270, TMEM42, TMEM92, TMLHE, TMT1B, TMTC1, TNFRSF1B, TNFRSF21, TNKS, TNNT1, TNRC18, TNS2, TNXB, TOGARAM2, TONSL, TOP1MT, TOP2B, TOP6BL,
TOX4, TPTE, TPX2, TRAF3IP2, TRAM1L1, TRANK1, TRAPPC2, TRERF1, TRIB2, TRIM10, TRIM14, TRIM15, TRIM31, TRIM45, TRIM46, TRIM52, TRIM69, TRNP1, TRPC1, TRPC4AP, TRPS1, TRPV4, TSLIG3C, TSNARE1, TSPAN1,
TSPAN8, TSPYL1, TTC16, TTC3, TTC31, TTC39A, TTC7A, TTC7B, TTLL4, TTYH3, TUSC3, TWF2, UBD, UBL4A, UCHL1, UNC13A, UNC45A, UNC93A, UNC93B1, UNKL, UPK3B, UPRT, URI1, UROD, USH1C,
USP25, USP30, UVSSA, VASH1, VASH2, VDAC1, VIPR1, VPS28, VPS29, VPS41, VSIG10L, VTA1, VWDE, WASF3, WASHC5, WFS1, WIPF1, WNT3, XPNPEP1, XPO7, XRCC4, XTBD1, ZBED2, ZBTB20, ZBTB26,
ZBTB37, ZBTB47, ZC3H6, ZFP41, ZHX3, ZKSCAN2, ZMYM3, ZNF175, ZNF184, ZNF385A, ZNF431, ZNF469, ZNF496, ZNF512B, ZNF517, ZNF587, ZNF587B, ZNF620, ZNF688, ZNF689, ZNF717, ZNF736, ZNF789, ZNF839, ZNF841,
ZNF860, ZNF883, ZSCAN26, ZSWIM3, ZSWIM5
